# apigenin-1321

Organism: Homo sapiens
Source: Harmonizome dataset CMAP Signatures of Differentially Expressed Genes for Small Molecules
Set type: small molecule perturbation
Association: gene-small molecule associations by differential expression of gene following small molecule perturbation
Measurement: gene expression by microarray

Increased expression (99):
- ABAT (4-aminobutyrate aminotransferase)
- ABCF2 (ATP binding cassette subfamily F member 2)
- AKAP17A (A-kinase anchoring protein 17A)
- ALDH8A1 (aldehyde dehydrogenase 8 family member A1)
- APOLD1 (apolipoprotein L domain containing 1)
- BTBD18 (BTB domain containing 18)
- C2orf68 (chromosome 2 open reading frame 68)
- CBX5 (chromobox 5)
- CCL20 (C-C motif chemokine ligand 20)
- CCNT1 (cyclin T1)
- CDKL3 (cyclin dependent kinase like 3)
- CEL (carboxyl ester lipase)
- CELF1 (CUGBP Elav-like family member 1)
- CENPA (centromere protein A)
- CHST7 (carbohydrate sulfotransferase 7)
- CLEC4A (C-type lectin domain family 4 member A)
- CREM (cAMP responsive element modulator)
- CSNK1D (casein kinase 1 delta)
- CSTF3 (cleavage stimulation factor subunit 3)
- CTNND1 (catenin delta 1)
- CTSK (cathepsin K)
- DENND1A (DENN domain containing 1A)
- DNAI4 (dynein axonemal intermediate chain 4)
- DNAJB9 (DnaJ heat shock protein family (Hsp40) member B9)
- DUSP4 (dual specificity phosphatase 4)
- EGR1 (early growth response 1)
- EGR3 (early growth response 3)
- ELAC1 (elaC ribonuclease Z 1)
- FBXL18 (F-box and leucine rich repeat protein 18)
- FBXL7 (F-box and leucine rich repeat protein 7)
- GEM (GTP binding protein overexpressed in skeletal muscle)
- HBEGF (heparin binding EGF like growth factor)
- HBS1L (HBS1 like translational GTPase)
- HRH1 (histamine receptor H1)
- HSPA13 (heat shock protein family A (Hsp70) member 13)
- HTR2B (5-hydroxytryptamine receptor 2B)
- IER3 (immediate early response 3)
- IP6K1 (inositol hexakisphosphate kinase 1)
- KCNAB1 (potassium voltage-gated channel subfamily A regulatory beta subunit 1)
- KRCC1 (lysine rich coiled-coil 1)
- LDLRAD4 (low density lipoprotein receptor class A domain containing 4)
- LINS1 (lines homolog 1)
- LOC157562
- LSS (lanosterol synthase)
- MAST2 (microtubule associated serine/threonine kinase 2)
- MCL1 (MCL1 apoptosis regulator, BCL2 family member)
- MICOS10P1 (MICOS10 pseudogene 1)
- MSH4 (mutS homolog 4)
- MT1F (metallothionein 1F)
- MT1G (metallothionein 1G)
- MT1H (metallothionein 1H)
- MT1HL1 (metallothionein 1H like 1)
- MT1M (metallothionein 1M)
- MT1X (metallothionein 1X)
- MT2A (metallothionein 2A)
- MTHFD2L (methylenetetrahydrofolate dehydrogenase (NADP+ dependent) 2 like)
- MYH15 (myosin heavy chain 15)
- N4BP2L2 (NEDD4 binding protein 2 like 2)
- NEB (nebulin)
- NGDN (neuroguidin)
- NMT1 (N-myristoyltransferase 1)
- NPR3 (natriuretic peptide receptor 3)
- NR4A1 (nuclear receptor subfamily 4 group A member 1)
- NR4A2 (nuclear receptor subfamily 4 group A member 2)
- NR4A3 (nuclear receptor subfamily 4 group A member 3)
- NT5E (5'-nucleotidase ecto)
- PAQR6 (progestin and adipoQ receptor family member 6)
- PDGFA (platelet derived growth factor subunit A)
- PIGC (phosphatidylinositol glycan anchor biosynthesis class C)
- PPP2R1B (protein phosphatase 2 scaffold subunit Abeta)
- PRDM2 (PR/SET domain 2)
- RBM19 (RNA binding motif protein 19)
- RFPL3S (RFPL3 antisense)
- RGS5 (regulator of G protein signaling 5)
- RHOB (ras homolog family member B)
- RRAS2 (RAS related 2)
- SCG5 (secretogranin V)
- SEC24D (SEC24 homolog D, COPII component)
- SF3B3 (splicing factor 3b subunit 3)
- SH2B3 (SH2B adaptor protein 3)
- SLC30A1 (solute carrier family 30 member 1)
- SLC33A1 (solute carrier family 33 member 1)
- SMIM7 (small integral membrane protein 7)
- SRR (serine racemase)
- ST20 (suppressor of tumorigenicity 20)
- SUPT4H1 (SPT4 homolog, DSIF elongation factor subunit)
- TAF9B (TATA-box binding protein associated factor 9b)
- TF (transferrin)
- UCN (urocortin)
- VCPIP1 (valosin containing protein interacting protein 1)
- YKT6 (YKT6 vesicular SNARE protein)
- ZBED4 (zinc finger BED-type containing 4)
- ZBTB20 (zinc finger and BTB domain containing 20)
- ZBTB43 (zinc finger and BTB domain containing 43)
- ZCCHC4 (zinc finger CCHC-type containing 4)
- ZNF137P (zinc finger protein 137, pseudogene)
- ZNF432 (zinc finger protein 432)
- ZNF451 (zinc finger protein 451)
- ZNF500 (zinc finger protein 500)

Decreased expression (100):
- POLA2 (DNA polymerase alpha 2, accessory subunit)
- STAU2 (staufen double-stranded RNA binding protein 2)
- FHOD1 (formin homology 2 domain containing 1)
- MEPCE (methylphosphate capping enzyme)
- FAM222B (family with sequence similarity 222 member B)
- PLA2G4A (phospholipase A2 group IVA)
- RNF125 (ring finger protein 125)
- CCNA1 (cyclin A1)
- TRIM37 (tripartite motif containing 37)
- RCN1 (reticulocalbin 1)
- RBM4B (RNA binding motif protein 4B)
- SRSF3 (serine and arginine rich splicing factor 3)
- TLR2 (toll like receptor 2)
- NOTCH1 (notch receptor 1)
- ECD (ecdysoneless cell cycle regulator)
- IRAG2 (inositol 1,4,5-triphosphate receptor associated 2)
- CHST12 (carbohydrate sulfotransferase 12)
- ABHD11 (abhydrolase domain containing 11)
- MNDA (myeloid cell nuclear differentiation antigen)
- DIXDC1 (DIX domain containing 1)
- CEP83 (centrosomal protein 83)
- HSPBAP1 (HSPB1 associated protein 1)
- MYC (MYC proto-oncogene, bHLH transcription factor)
- PRPSAP2 (phosphoribosyl pyrophosphate synthetase associated protein 2)
- ADRB2 (adrenoceptor beta 2)
- HDAC9 (histone deacetylase 9)
- MSH2 (mutS homolog 2)
- PIK3C2B (phosphatidylinositol-4-phosphate 3-kinase catalytic subunit type 2 beta)
- CUTC (cutC copper transporter)
- GINS1 (GINS complex subunit 1)
- CBR1 (carbonyl reductase 1)
- SLC25A11 (solute carrier family 25 member 11)
- WWC3 (WWC family member 3)
- PDGFC (platelet derived growth factor C)
- CEBPE (CCAAT enhancer binding protein epsilon)
- LXN (latexin)
- NAGK (N-acetylglucosamine kinase)
- LOC202181
- CX3CR1 (C-X3-C motif chemokine receptor 1)
- CRYBB2P1 (crystallin beta B2 pseudogene 1)
- EPS8 (EGFR pathway substrate 8, signaling adaptor)
- INTS6 (integrator complex subunit 6)
- MCM3 (minichromosome maintenance complex component 3)
- PBX3 (PBX homeobox 3)
- ENDOG (endonuclease G)
- SPC25 (SPC25 component of NDC80 kinetochore complex)
- PSMG1 (proteasome assembly chaperone 1)
- EAF2 (ELL associated factor 2)
- RCBTB2 (RCC1 and BTB domain containing protein 2)
- TRMT11 (tRNA methyltransferase 11)
- NFE2 (nuclear factor, erythroid 2)
- DLEU2 (deleted in lymphocytic leukemia 2)
- IRF8 (interferon regulatory factor 8)
- ZNF33B (zinc finger protein 33B)
- TUBB6 (tubulin beta 6 class V)
- FUT4 (fucosyltransferase 4)
- NCF1C (neutrophil cytosolic factor 1C (pseudogene))
- PRR3 (proline rich 3)
- DHRS3 (dehydrogenase/reductase 3)
- ENAH (ENAH actin regulator)
- FIRRM (FIGNL1 interacting regulator of recombination and mitosis)
- DKK2 (dickkopf Wnt signaling pathway inhibitor 2)
- RTL8C (retrotransposon Gag like 8C)
- CD244 (CD244 molecule)
- MEIS2 (Meis homeobox 2)
- CEBPA (CCAAT enhancer binding protein alpha)
- ANKHD1 (ankyrin repeat and KH domain containing 1)
- MOCOS (molybdenum cofactor sulfurase)
- KBTBD11 (kelch repeat and BTB domain containing 11)
- NCF2 (neutrophil cytosolic factor 2)
- HCAR3 (hydroxycarboxylic acid receptor 3)
- ARMCX5 (armadillo repeat containing X-linked 5)
- PHF21A (PHD finger protein 21A)
- MTR (5-methyltetrahydrofolate-homocysteine methyltransferase)
- XAF1 (XIAP associated factor 1)
- CTPS1 (CTP synthase 1)
- SLC29A2 (solute carrier family 29 member 2)
- PWP2 (PWP2 small subunit processome component)
- MAFB (MAF bZIP transcription factor B)
- ISOC1 (isochorismatase domain containing 1)
- EMG1 (EMG1 N1-specific pseudouridine methyltransferase)
- GFI1 (growth factor independent 1 transcriptional repressor)
- ZNF573 (zinc finger protein 573)
- SERPINB2 (serpin family B member 2)
- CDC73 (cell division cycle 73)
- RNASE6 (ribonuclease A family member 6)
- PFAS (phosphoribosylformylglycinamidine synthase)
- USP13 (ubiquitin specific peptidase 13)
- HEATR3 (HEAT repeat containing 3)
- SLC19A2 (solute carrier family 19 member 2)
- MYD88 (MYD88 innate immune signal transduction adaptor)
- EHD4 (EH domain containing 4)
- TRMT2B (tRNA methyltransferase 2B)
- HCK (HCK proto-oncogene, Src family tyrosine kinase)
- ZNF248 (zinc finger protein 248)
- PAQR3 (progestin and adipoQ receptor family member 3)
- LMNB1 (lamin B1)
- MSRB1 (methionine sulfoxide reductase B1)
- ADCY7 (adenylate cyclase 7)
- RPP40 (ribonuclease P/MRP subunit p40)
